# TLCD2

Organism: Homo sapiens
Source: CM4AI KOLF21J CRISPRi Gene Perturbation Atlas, Harmonizome

Up-regulated genes (315):
PLEKHA3, ASCL3, PRR18, FXYD2, HKDC1, BRICD5, REN, SLX1B, SOCS1, ZNF843, LRRIQ4, POTEI, SLC2A2, MEIG1, ABHD16B, NEUROD4, NOX1, PLGLB2, DNAJB13, IRF4, GLP2R, ABCA10, ALLC, COG1, CYP2A6,
SERPINB7, CMPK1, CCDC70, OR8D4, SULT2A1, NAA40, KCNE2, MATCAP2, SLC12A3, LILRA6, CFAP97D2, KCNT1, ARL5B, MEOX1, PRSS50, NLN, CSNK2A1, MOB3A, RGPD4, GARIN4, JAML, TMEM121, PKD1L3, SLC10A6, CRTAC1,
MTMR4, RNLS, CARMIL3, FGF4, CSRP2, KLHDC1, DRD2, SULT1A3, ZC3H11C, PTGDR2, TAF6L, SIX5, CCNT1, TICAM1, ACTL8, OSGIN1, DCUN1D3, PCDHGA7, COL20A1, DLL4, KIF7, CHRNA6, PCGF3, LHX5, DDN,
TPPP2, MCHR1, CFAP65, TYW1B, SLC39A8, ZBTB38, C2CD4A, SMIM15, ZC3H12C, NUTM2D, MAJIN, WFDC1, SLC22A8, NR1H2, F2, KCNA6, QSOX1, AKAP4, CLDN24, GUCY2D, HTD2, STAT2, CACNG3, BCL2L10, OR7C1,
RSPH4A, LYPD1, KBTBD6, CAP1, EDN3, LSMEM1, TRPC3, TRPV6, PSORS1C1, VTN, CD34, SLCO2B1, TGM4, SAMD3, NRN1, WEE1, GPR151, USP17L7, C10orf105, MEGF8, IZUMO1, TRIM50, CBLN2, IL21R, LMOD2,
CLDN22, GJA10, OTP, TEX46, MYH15, SLC41A3, GPR78, DUSP23, ACAP2, WNT16, CDHR4, ZPBP, ABCC2, FNDC8, NYAP2, BMP5, GSTA1, NHERF1, CXCL3, ROBO4, SPTBN2, SCN3B, CPSF1, PVRIG, GPR3,
PTPRJ, CXCR2, ODAPH, MLIP, PCDHAC2, CXCL1, RFX6, PLA2G4D, SPDEF, HMGCS2, SLC35A1, HES4, TSSK3, CEACAM20, COL9A1, TMEM121B, UPK3BL2, CNTROB, HORMAD1, ARMCX5-GPRASP2, FSHR, RAD21L1, WDR43, CACNA1A, UBQLNL,
AP3S2, TM9SF4, SMPD3, RHOJ, ZNF575, NOP56, RUFY4, DYTN, CCDC6, ADAMTS2, ASB12, UPB1, RAD51AP2, TOM1L2, FAM167A, KIF15, ITGB2, GP1BA, NUP93, TRIM73, TSLIG3B, NLRP9, SELENOM, IL5, MAPKAP1,
WEE2, MYL7, LANCL3, POTEJ, PXT1, LTBP2, CLPTM1, SALL1, CLDN14, SLC10A1, FGF14, FRY, OR1C1, CERKL, IMPG2, IL12A, ARHGAP15, CATSPERH, SEL1L2, DUS4L, SLC37A2, INHBC, EXTL2, MYL11, DRD3,
HNF1A, PATE1, RGPD6, TTC16, GPR33, GNA15, ADRA2A, PRPF38A, SLC3A2, METTL25B, CD300A, SYPL2, DEFB123, CSTL1, FHL5, SPNS2, LTB4R2, MROH2A, PRRG2, ERCC4, FNDC11, MEIOB, BNIP5, TAF1L, VEGFB,
GSDMA, TARP, TM4SF20, MIXL1, CDH17, CRHR1, TTC36, UGT1A8, MSR1, USP6NL, CPB1, PCDHGB2, CA7, SLC9A4, IL16, GPCPD1, DLGAP5, TAS2R46, ENKD1, FYB1, OLFML3, ARL14EPL, EVA1A, DCST2, SLC35E3,
CPHXL2, ZNF440, TLE6, SLC36A1, MR1, KCNE4, H3-7, DEFB131B, HCRTR1, TIMM23, CSPG4, ALPK2, DBX2, SEC14L4, GJD2, SERPINB3, TAL2, DUSP13B, CRYBB2, SEZ6L, NUF2, ETV2, PSAP, SLC9A3, UPP2,
POSTN, KLRK1, WNT9B, GAGE10, NT5DC4, HOXB3, MYO7B, NFKB2, JCHAIN, UCMA, PIWIL1, BDKRB1, FAM120B, STX11, TEX29
